7d PMZ
Rattus norvegicus, Enrichr library TG GATES 2020

Set type: genes differentially expressed in rat or human cells and tissues after a compound
Resource: https://toxico.nibiohn.go.jp/english/

Genes (184):
Abcc3, Abcg5, Abcg8, Acaca, Actr2-ps1, Acyp2, Adamts1, Adss1, Aen, Akr1c1, Alas1, Aldh1a1, ALDR5, Angptl4, Anpep, App, Por, Asrgl1, Atp2b1, Avpi1, Bambi, Bkgd, Bmf, Btg2, Ca2,
Ca3, Casp4, Cav2, Cebpd, Cela1, Cers6, Col1a1, Creld2, Cryz, Cyfip2, Cyp1a1, Cyp1a2, Cyp3a23-3a1, Cyp4a8, Dab1, Dedd, Dusp1, Dusp6, Eef2k, Efna5, Elf1, Elovl6, Epha3, Errfi1, Esm1,
Fam117b, Fasn, Fbxo27, Fmo1, Foxa3, Fzd4, G0s2, Gadd45g, Galnt1, GM14744, Golt1a, Gpt2, Grk5, Gsta3, H6pd, Hao2, Hhex, Hjv, Hyou1, Id2, Ier3, Igfals, Igfbp1, IGHM, Igll2,
Ihh, Il33, Ip6k2, Isg20, Itgae, Klf2, Klf3, Klf9, Klhl24, Krt10, Lcn2, LOC100910424, LOC100911033, LOC102546432, LOC102546766, LOC102553760, LOC102553917, LOC102554026, Lox, Lpin1, Mad2l1bp, Manba, Mapkapk3, Mcm4, Me1,
Mef2c, Meox2, Mettl15, Mmd2, Mmgt1, Mnd1, E2f2, Myc, Net1, Nfib, Nrep, Nt5e, Oaf, Otub2, P2rx5, Pawr, Pde4b, Pdk4, Per2, Plk2, Plpp3, Pnpla3, Ppp2r2a, Pth1r, Rad23a,
Rapgef4, Rarres1, Rasgef1b, Rbm48, Rchy1, Rell1, Rgs5, Rhoh, Rnf125, Rprm, Rrs1, RT1-CE1, RT1-CE5, Rt1-ec2, Sema3c, Sgk1, Sgpl1, Sik1, Slc13a4, Slc1a4, Slc22a8, Slc25a25, Slc2a5, Slc34a2, Slc38a2,
Slc39a4, Ca1, Slco1a6, Sox7, Spink1, Sri, Ssx2ip, St6galnac3, Stac3, Sult1c2a, Tatdn3, Tbx3, Tle1, Tom1l2, Tp53inp1, Tpbg, Trib3, Trim2, Trim47, Tsc22d1, Tsc22d2, Tsku, Ugt2a1, Ugt2b1, Ugt2b34,
Ugt2b34l1, Vav2, Vegfb, Wfdc21, Xiap, Zdhhc2, Zeb2, Zfp354a, Zmiz2
